Organism: Homo sapiens
Source: Harmonizome dataset Carcinogenome Chemical Perturbation Carcinogenicity Signatures
Set type: small molecule perturbation
Association: gene-small molecule perturbation associations by differential expression of gene following small molecule perturbation
Measurement: gene expression by L1000 assay

Increased expression (51):
- PRR15L (proline rich 15 like)
- GSTZ1 (glutathione S-transferase zeta 1)
- INPP4B (inositol polyphosphate-4-phosphatase type II B)
- STIMATE (STIM activating enhancer)
- E2F2 (E2F transcription factor 2)
- RPP38 (ribonuclease P/MRP subunit p38)
- MAMLD1 (mastermind like domain containing 1)
- PPARG (peroxisome proliferator activated receptor gamma)
- ABCC5 (ATP binding cassette subfamily C member 5)
- HLA-DRA (major histocompatibility complex, class II, DR alpha)
- SSBP2 (single stranded DNA binding protein 2)
- CXCR4 (C-X-C motif chemokine receptor 4)
- IKZF1 (IKAROS family zinc finger 1)
- CNPY3 (canopy FGF signaling regulator 3)
- GPER1 (G protein-coupled estrogen receptor 1)
- SNAP25 (synaptosome associated protein 25)
- NOL3 (nucleolar protein 3)
- NFATC4 (nuclear factor of activated T cells 4)
- HEBP1 (heme binding protein 1)
- JADE2 (jade family PHD finger 2)
- TIAM1 (TIAM Rac1 associated GEF 1)
- MAST2 (microtubule associated serine/threonine kinase 2)
- CRTAP (cartilage associated protein)
- GPATCH8 (G-patch domain containing 8)
- SLC75A1 (solute carrier family 75 member 1)
- CCNF (cyclin F)
- FSD1 (fibronectin type III and SPRY domain containing 1)
- HSPA14 (heat shock protein family A (Hsp70) member 14)
- DYRK3 (dual specificity tyrosine phosphorylation regulated kinase 3)
- WDTC1 (WD and tetratricopeptide repeats 1)
- CST2 (cystatin SA)
- VPREB3 (V-set pre-B cell surrogate light chain 3)
- DNAJC15 (DnaJ heat shock protein family (Hsp40) member C15)
- USP6NL (USP6 N-terminal like)
- CFHR2 (complement factor H related 2)
- GPR132 (G protein-coupled receptor 132)
- VPREB1 (V-set pre-B cell surrogate light chain 1)
- TBC1D4 (TBC1 domain family member 4)
- GLRA2 (glycine receptor alpha 2)
- EPHA3 (EPH receptor A3)
- NTS (neurotensin)
- MAP3K19 (mitogen-activated protein kinase kinase kinase 19)
- POMT2 (protein O-mannosyltransferase 2)
- FAM50B (family with sequence similarity 50 member B)
- TCP11L1 (t-complex 11 like 1)
- IL22 (interleukin 22)
- CD81 (CD81 molecule)
- CDC123 (cell division cycle 123)
- FANCC (FA complementation group C)
- HPX (hemopexin)
- MAPKAP1 (MAPK associated protein 1)

Decreased expression (33):
- LDHD (lactate dehydrogenase D)
- GTPBP8 (GTP binding protein 8)
- TRIB3 (tribbles pseudokinase 3)
- SLC7A5 (solute carrier family 7 member 5)
- IARS2 (isoleucyl-tRNA synthetase 2, mitochondrial)
- KDM3A (lysine demethylase 3A)
- GDF15 (growth differentiation factor 15)
- ALDH1A1 (aldehyde dehydrogenase 1 family member A1)
- ZMIZ1 (zinc finger MIZ-type containing 1)
- SLC35F2 (solute carrier family 35 member F2)
- TARBP1 (tRNA guanosine 2 -O-methyltransferase TARBP1)
- RBM15B (RNA binding motif protein 15B)
- PSMD2 (proteasome 26S subunit ubiquitin receptor, non-ATPase 2)
- MAPK13 (mitogen-activated protein kinase 13)
- GNAS (GNAS complex locus)
- CCNB2 (cyclin B2)
- RGS2 (regulator of G protein signaling 2)
- ZNF586 (zinc finger protein 586)
- RRP12 (ribosomal RNA processing 12 homolog)
- LSM5 (LSM5 homolog, U6 small nuclear RNA and mRNA degradation associated)
- CASP7 (caspase 7)
- HSPA8 (heat shock protein family A (Hsp70) member 8)
- DDX3Y (DEAD-box helicase 3 Y-linked)
- TXNDC9 (thioredoxin domain containing 9)
- FHL2 (four and a half LIM domains 2)
- SPECC1L (sperm antigen with calponin homology and coiled-coil domains 1 like)
- BUB1B (BUB1 mitotic checkpoint serine/threonine kinase B)
- CAMK2N1 (calcium/calmodulin dependent protein kinase II inhibitor 1)
- COPS4 (COP9 signalosome subunit 4)
- CAVIN2 (caveolae associated protein 2)
- SEC61G (SEC61 translocon subunit gamma)
- DCTN4 (dynactin subunit 4)
- PHLDA3 (pleckstrin homology like domain family A member 3)

Gene set: CRCGN008_HEPG2_24H:L23
succinic anhydride 2.51 um perturbation at 24 h in HEPG2 (Carcinogenome)
